Organism: Homo sapiens
Source: Enrichr library RNAseq Automatic GEO Signatures Human
Set type: genes differentially expressed between conditions of a GEO RNA-seq study

Up-regulated or higher (250):
SOD3 ERRFI1 GSTM2 RPL39 TLCD2 MT-CYB CREG1 MT-CO2 TRNP1 FBLN2 ZFP36L2 MT-CO1 WASF3 FDPS AC027612.6 LAMC1 DHCR24 GPD1L SVEP1 HTRA1 RPS20 PTPRG SMARCD2 RPL12 IGFBP5
SVIL FOXO3 PARD3B PCYOX1 SH3D19 ADM DEPTOR CTSK LAMA2 ZNF106 GPX3 RPS6 AGTR1 FASN CPM NID1 LGALS3 PLAC9 MT-ND3 CLU ACSL1 SAMHD1 WLS CFD ABCA6
RPS19 MT-ND2 LTBP4 MGP RETSAT SAT1 CAT SESN3 ZMAT3 PLXND1 EEF2 SYNE2 GLUL GFRA1 SLIT3 RXRA CELF2 GASK1B AFAP1L1 COL6A1 PCDH18 PDGFD MFAP4 MTRNR2L8 NR1H3
RDH10 MYCBP2 FAT4 ACVRL1 PER1 GPC6 MTRNR2L12 ASAP3 PLSCR4 YPEL2 MT1X HADH TMT1A NFIA MT-ND4L PLXNA4 TSC22D3 MT-CO3 HIPK2 PNPLA2 ARL6IP5 AGPAT2 CYB5A FBN2 FKBP5
OLFML2A CD36 CSF1 SRPX ADH1B GNG2 ABCA9 ANK2 REV3L RPL29 FTL TGFBR2 FBLN1 TP53INP1 PLTP PIK3R1 CCDC69 AHNAK2 COL6A3 RPL13 APOE OSR1 LAMB1 IRS2 COL18A1
TBC1D16 RASSF2 ADAMTS15 AOX1 F2RL2 TCEAL4 AL513122.2 LPIN1 DAAM2 TRIM22 GPAM ARHGAP20 ECHDC1 CST3 SCD BTG1 TSPAN3 AKR1C2 STAT5A LAMA4 MARCKSL1 C1R ANGPTL2 COL15A1 SNED1
SPART MVD CCDC80 COL8A1 PLIN4 LAPTM4A ADD3 C3 GSN MT-ND1 CYTH3 FABP5 ARHGAP29 PODN AOC3 PLPP3 COL5A3 LRIG3 LRRN4CL PLEKHO2 PDGFRB CRTAP PDGFRA ITGBL1 DGAT2
G0S2 TGFBR3 MSMO1 ITGA7 MFAP5 CDON SYNE3 C1S EBF1 AKR1C1 CAV1 EHBP1 F2R DST SSH2 MTURN COL3A1 CHRDL1 NOP53 EPHX1 ACSS2 MT-ND4 TMEM119 TLN2 FADS1
SEMA3C ANGPTL1 MFGE8 PPARG CTSC BOC ADAMTS5 KLF13 FZD4 MBP ADCY3 LRP1 RPS4X HMGCS1 MTATP6P1 ABCA8 TNS2 SPON2 GPNMB RPS18 ZEB1 ALDH3A2 DPYSL2 NAV2 ZCCHC24
ACACB TIMP4 ADAM33 SORT1 MTND2P28 TNFRSF21 PMP22 FCGRT MT-ATP6 RPL3 RPL10A PSAP ECM2 CYBRD1 PTGDS CD302 DCN SERPINF1 SERPING1 TXNIP MTRNR2L1 MME MT-ND5 MMP2 MT-ATP8

Down-regulated or lower (250):
SEL1L3 PTGS2 NQO1 STC2 ARF4 MSN MYL6 GJA1 ZYX TNFRSF11B AKR1B1 SLC7A5 BNIP3 PGK1 ZNF281 PLS3 PAMR1 TPM4 SERPINE1 PAPPA PTGIS DACT1 CKAP4 PCSK7 FBLIM1
SIRPA MYL9 ZDHHC20 TUBA1C TGM2 PGAM1 GPR176 TPM3 TNC DRAM1 NFE2L1 SYNJ2 RHOC ACTR3 TIMP1 CALU TMEM132A AXL TNFRSF12A MAGED1 ITGB1 MYDGF PTP4A1 ADAM12 PDIA6
TMED9 TMEM165 TNS1 BASP1 CRIM1 MYH9 TPM2 CNN1 DDAH1 IER3 STMN1 IGFBP4 ITGA5 IGFBP7 WNT5A NPTN RFLNB SLC2A1 TLN1 BDNF BGN VCAN FLNA CALM2 GSDME
SLC39A14 CXCL6 ADAMTS1 TTYH3 SYNC HIF1A ACTR2 PDLIM7 COL1A1 ATP2A2 ACTG1 VEGFA MTHFD2 FGF2 SOD2 CCL2 FLNB CEMIP LRRC59 TAGLN EMILIN1 ST3GAL1 ADAM19 ENAH ALCAM
MYH10 AMIGO2 MYOCD P4HB PLOD1 IL6 LGALS1 IL13RA1 MYLK RGS4 MRC2 TOP2A GALNT5 P3H3 LDHA CTPS1 SULF1 HAPLN1 FLNC NOMO2 SPOCD1 LMAN1 SGK1 CFL1 SERPINE2
MICAL2 HEG1 HSPB7 HSPA5 ACTN1 CCN1 GREM1 ICAM1 ASNS FHL2 FKBP10 CRISPLD2 NREP TFPI2 EXT1 RAB3B EDIL3 ACAN SSR3 TFRC CHMP1B PDIA3 SRGN UGCG HAS2
COTL1 VASP KRT18 DSTN ADAMTSL1 LOXL3 WARS1 GLIPR1 SLC39A10 ACTN4 ANXA5 CSRP1 CXCL8 LMO7 QSOX1 GALNT1 CDH2 TPM1 ITGA11 POSTN IGFBP6 P4HA1 RCN3 HSP90B1 LOXL2
SPHK1 THBS2 ADAM9 ITGAV NEK7 COL1A2 SLC7A1 ITGB3 TPBG KRT7 LIMCH1 CHSY1 ARPC1B PFKP NID2 CXCL1 PKM VASN PDLIM5 UCHL1 PFN1 EZR ATP13A3 SLC16A3 MYOF
PLOD2 P3H2 PVR ACTB TUBA1B TGFBI NTN4 COL16A1 CTSZ EPHA5 MYADM CALR FZD7 SH2D4A SEC61G CLIC4 RRBP1 ENG LGMN PDIA4 MASP1 ANLN STK38L GLS TPI1
TUBB6 FN1 B4GALT1 ITPRIP LTBP1 THBS1 CAPZB NOMO1 RPN2 DKK3 ACTA2 ANP32E RELN CRABP2 INHBA RCAN1 CAP1 SEC23A SERPINH1 GAPDH WDR1 ENO1 ALDH1B1 ID3 DPYSL3

Gene list: Sgbs Marine Oxohexadecenoic Acids GSE115827 2
Study: GSE115827
